Gene list: LJP006 SKBR3 24H-withaferin-a-1.11
Species: Homo sapiens
Database: Enrichr library LINCS L1000 Chem Pert
Set type: genes differentially expressed after treatment with a drug or compound
Resource: https://clue.io/

Up-regulated or higher (129):
ABHD4, ADM, AKR1C1, AKR1C2, ALAS2, ANGPT1, ANKRD11, AP1G1, ASNS, ATF3, AVPI1, BAG3, BNIP3, BNIP3L, CBS, CDKN1A, CEACAM5, CEMIP, CHAC1, CHMP2B, CRABP1, CTH, CTSL, CYP1B1, CYTIP,
DDIT3, DDIT4, DENND1B, DKK1, DLX2, DNAJB1, DNAJB2, DSE, DUSP3, DYNC1LI2, EGF, ELL2, EMC3, F13A1, FHL2, FOSL1, FZD2, GABPB1, GATA3, GBA1LP, GCNT1, GDF15, GLIPR1, GLRX, GPER1,
GPRC5A, GREM1, H2BC12, HBB, HBD, HEPH, HMOX1, HSPA13, HSPA1A, HSPA2, HSPA6, HSPB8, ID1, IFRD1, IL10RA, ISG20, IST1, ITGB1, KDM3A, KIF5B, KYNU, LGALS8, MAP1LC3B, MBNL2, ME1,
MIR22HG, MSX2, MTSS1, MXI1, MYO10, NCOA3, NEU1, NQO1, PEA15, PF4, PFN2, PHGDH, PIR, PLIN2, POMP, PPARG, PPBP, PPP1R2, PSMD11, PTPN12, QPRT, RHOBTB3, RIOK3, RIT1, RYBP,
S100P, SCG5, SERPINH1, SESN1, SLC2A3, SLC7A11, SNX11, SQSTM1, STC2, TARS1, TFPI, TGFBI, TGIF1, TIMP3, TMEM41B, TNPO1, TPBG, TSC22D2, TUBB2A, TUBB6, TUFT1, UBXN7, UFD1, VEGFA, WARS1,
XPOT, ZC3H15, ZNF292, ZNF91

Down-regulated or lower (163):
PCLAF, POLR2L, SPDEF, EIF5A, SPRY1, PSMB8, ISOC2, KLK11, BST2, AK2, TSPAN4, NR2F1, CS, EHF, PPP1R14B, CXCL10, PEG10, SLC24A3, KRT14, MRPS12, OXA1L, CLU, KRT7, NDUFA3, HLF,
PLAAT4, PLCB3, PYCARD, AHCY, NR2F2, TKT, LRIG1, CADPS2, SERBP1, ATP5F1D, TARBP1, KLK10, MYB, GPI, CAV2, ABLIM1, SCGB2A2, HADH, AKR7A2, SPARC, PNMA2, CRIP2, RGS13, PLN, MARCKS,
CCNA2, SULF1, CTBP1, IL32, ZEB1, DUT, NFKBIA, KCNMA1, IARS2, PTGDS, MGP, SYNGR3, PLSCR4, NPM1, C1QBP, PXDN, DDX3Y, TIMM9, SLC5A6, STMN1, ACADM, TFDP1, DLD, SPARCL1, TRAP1,
FGFR3, HNMT, GAS1, LIMA1, RFC2, PBX1, ASRGL1, ELP1, EIF1AY, SPON1, MAD2L1, PAFAH1B3, IMPDH2, KANK1, RRM2, SRM, JAG2, DES, AGRN, SRSF6, FXYD6, ST6GALNAC5, PDHB, TGFB3, LGALS3BP,
COL1A2, NMU, C3, AKT1, FASN, TNFSF10, MTUS1, INHBB, CCL2, PSME1, EDNRA, PDE4B, DAPK1, ARHGDIB, PAICS, ATP6V0E2, PRKCH, JAG1, ERBB3, TYMS, CALD1, TIMM13, ASPN, MYH11, NPDC1,
TACSTD2, PRKCD, RARRES1, COL3A1, TNFAIP2, FAM3C, CHRDL1, ZMIZ1, SORL1, LIG1, FRAT2, C7, NME1, GPD1L, UBE2M, COL5A1, LRPPRC, OLFM1, NDUFS7, NREP, LAMB1, MUC16, MRPL12, NDUFV1, SOX4,
MREG, VTCN1, TRIM28, RPL22, ARHGAP29, NELL2, NFIB, CILP, PSIP1, IGF1, EFEMP1, QARS, SHANK2
